Set: PKN1 knockdown 96h HA1E
Species: Homo sapiens
Database: Enrichr library L1000 Kinase and GPCR Perturbations
Set type: genes differentially expressed after knockdown, knockout, mutation or overexpression of the named gene
Resource: https://clue.io/

Up-regulated or higher (300):
VN1R1, SNORA21, APOBEC3G, ANKRD34C, TBC1D10B, C22orf31, SPATA2L, KLF15, GABRG3, EFR3B, REL, SHC1, MEP1B, DARS2, IGFBP3, ALDOAP2, FAM76A, FOXL1, NPAT, RAB26, CMKLR1, ALDOB, RPS3A, TREH, CCL25,
ZNF614, DKFZP434C153, HMMR, TBC1D8B, CNOT4, RFX2, CYLC1, CAMP, MYO15A, SIGLEC5, MAD1L1, SLC35C1, OR10C1, SNHG3, PDE12, DPP3, TSPAN2, ADAM20, MEG3, OPRM1, ADGRG3, TBXT, LYST, NPY2R, OR52A1,
ZNF355P, PDE6H, HES2, BPIFA1, FNDC3A, HOXC8, CYP2C19, HSD11B2, MADCAM1, KLHL1, MINDY2, DNPH1, SCN11A, WIZ, HTR3B, FLJ21369, FGD1, SPATA31C2, PRB1, TAAR5, GPR75, RORC, GEMIN7, DDX18, GPR27,
RNF208, MRPS18B, SNED1, GLI3, TMEM212, MED14, KCNC3, ADAMTS20, GAGE1, SLC6A6, STARD8, ZNF442, H3-4, KRT81, PIEZO1, FUT6, LENEP, DIDO1, STAG3L1, IL12B, LRRC37BP1, PCNX2, CFB, SNAPC4, ST7L,
MAGOH2P, H4C1, H4C6, EPHA1, UBE2O, ZCCHC14, UBE2L3, LOC157562, OR2S2, CABIN1, MAGEB4, ITFG2, PHAF1, HLA-C, GP6, P2RX3, STARD3, MELTF, CUL1, UBC, MFAP3, THRB, ZSCAN32, POTEKP, TAS2R7,
WASL, RPL35A, CACNB1, FRMPD1, CYTH2, SP110, CLEC1B, FRS3, ZNF136, UCP3, SLC5A5, STX2, PCSK2, MAGIX, EFCAB6, DIO1, DMD, RPL3, LAS1L, URB1, HDHD5, CHRNB3, KLHL36, RGR, SPG7,
ADTRP, ZNF253, PPY, TLR4, ATP10D, NHERF4, CDKL1, MMP8, TOP3B, KRTAP4-7, SMIM8, DLX6, SLC1A5, MOGAT2, SLC22A8, GCGR, PRKCD, TBX1, RHD, MNX1, CELA2A, FKBP15, TRAP1, ZNF529, SLC8A1,
CDK2, GAPDH, ISOC1, RPL27, SMG7, GNL3L, FAM13C, GNL3LP1, LPAL2, ZNF391, IKZF4, COG7, PKD2L2, SSBP1, THTPA, TBC1D2B, KCND1, HCAR3, NKX6-1, PPIAL4A, ZNF175, BANK1, GINS4, INVS, ZXDB,
ALX3, LOC100272216, IRS4, HIF3A, MLNR, LOC100131510, CDY1, FAM163A, TRIP11, SLC2A2, RNF31, ABL2, SULT1A1, FAM204A, PDC, OR2B6, MRPL17, ERC2-IT1, EDA2R, DBF4B, SMC1A, MYBPC3, ONECUT1, TNFSF11, NACA,
PLAGL2, UTS2, RPS6, LOC51145, DYM, ALLC, RPL9, IRF2BP1, SLC18A1, PPEF2, PSMD5, TLR6, H2AC17, PNLIP, FLAD1, OR1F2P, TRMT44, GOLIM4, PEAK1, CDKL5, AGBL3, SPTLC3, SERTAD2, RNF34, CASS4,
PGM5, APP, NHERF2, MAT1A, ADGRE3, CHM, CLCN2, HTR7, KRT85, PISD, SLC25A30, ASB4, ZNF471, NEUROD4, ATXN7L3B, PRKD3, STEAP1, SLC25A46, ASMT, SHANK2, MRPS18C, CNTNAP3B, PADI1, GTF2A1, DCP2,
FLJ42627, LOC100134713, SIGLEC15, SCD, TBC1D22A, DOCK3, LOC100131298, OR10H1, GPR50, MACO1, DOCK5, ELL, ATF5, H2BC11, GLP1R, DBH, WDR55, ATG16L1, PAX9, PSG2, ADCY9, FOXRED2, IHH, PDE1C, UQCRH

Down-regulated or lower (300):
AAGAB, ACHE, ACSM1, ACSM3, ACTR1B, ADAMTS2, AGO1, AIMP1, ALKBH4, ALOX12B, AMMECR1, ANKH, AP4S1, APEX1, APOL2, ARHGEF26, ARL8B, ARMC8, ARMH3, ARPP19, ASIC2, ASIC3, ASPHD1, ATP1B1, BAIAP2L2,
BAZ2B, BBS1, BCAS4, BMAL2, BOK, BTBD2, C1orf116, C1orf21, C1R, C9, CACNG1, CAV3, CD320, CDC40, CDK1, CDK5R1, CDKN2B, CEMIP2, CHIC2, CHRD, CHRDL1, CHRNB1, CLPP, CLSTN3, COIL,
COLQ, COPS2, COPS4, CRYGC, CSN1S1, CST3, CTAGE9, CUEDC2, CXCR6, CYP2W1, DCTN6, DDHD2, DDX19A, DHRS11, DHX29, DKC1, DLG1, DLG4, DNAJC8, DOCK2, DOCK9, DPYSL4, DVL2, DZIP1, EGFL6,
EI24, EMC9, ENDOU, ENOSF1, ENPP4, EPHX3, ERI3, ETV1, FAM110D, FAM174C, FASLG, FBXW12, FEV, FGF3, FKBP4, FNDC8, FOXM1, FSTL1, GAB2, GAS2L1, GEMIN2, GGCT, GGT1, GLRX3, GNPTAB,
GNRH2, GP5, GPC5, GPR107, GPX3, H2AX, HDGFL3, HERC1, HMGXB3, HOXA11, HOXA4, HOXC4, HSPB8, ICMT, ID2, IGH, IL26, INPP4A, INPP5K, INTS3, IRF4, IRGC, IST1, ITGB1, JAK3,
JUND, KANK1, KANK3, KCTD2, KIF1C, KPNA3, KRT37, LAMA1, LARP7, LDHC, LGALS1, LHB, LINC00260, LINC00312, LOC100127886, LORICRIN, LRP1, LSM2, LSM5, LSR, MACROD1, MAGEH1, MAP3K9, MATK, MBD3,
ME3, MIOS, MLLT10, MORF4L1, MROH9, MRPL49, MTMR3, MUC1, MUM1, MYBBP1A, MYH2, MYO6, MYOM1, NAA40, NAGLU, NDUFS1, NEB, NECTIN2, NEIL1, NEK1, NIN, NLGN4Y, NOVA1, NPC1, NPHP4,
NRG1, NRIP2, OAZ3, OGN, OR1G1, OSGEP, PAQR5, PAX3, PBRM1, PCBP3, PCCB, PCGF1, PCIF1, PCNA, PCSK7, PDHB, PDPN, PHF8, PI15, PIN1, PIWIL1, PKP3, POMGNT1, POMT1, PPFIA3,
PPP4R1, PPP4R3B, PRDM10, PRKAB1, PRKD1, PRKRA, PRM1, PROCR, PSPN, PTGIS, PTH, PTPN6, R3HDM2, RAB3A, RABEP2, RABGAP1L, RABL3, RBM19, RBM34, RBP3, RECK, REX1BD, RPL13P5, RPL21, RPLP1,
RPS28, SBSPON, SCEL, SCRIB, SDHAF1, SEMA3G, SENP7, SHPK, SIK1, SIM1, SLC17A6, SLC25A16, SLC9A5, SOS2, ST3GAL4, STK10, STK38, STRADA, SULT4A1, SYNGR4, TACSTD2, TAX1BP3, TDRD7, TEX261, TFE3,
TGM3, TIMP2, TM4SF1, TMEM222, TMEM50A, TMEM80, TMF1, TOMM40, TP53AIP1, TPI1, TRIP4, TRPM3, TTTY15, TUBB3, TUBG1, TUBG2, TUSC2, TYMS, UBL4A, UFSP2, UMPS, UNC93A, URB2, UTP18, VAMP4,
VCAN, VPS35L, VSIG10, VWA7, VWA8, WDR59, WIPI2, YBX3, YOD1, YTHDC1, ZBP1, ZDHHC3, ZFP64, ZFY, ZMYM1, ZNF16, ZNF174, ZNF185, ZNF41, ZNF484, ZNF576, ZNF639, ZNF821, ZNRF4, ZWILCH
